Organism: Homo sapiens
Source: Enrichr library LINCS L1000 Chem Pert
Set type: genes differentially expressed after treatment with a drug or compound
Resource: https://clue.io/

Up-regulated or higher (32):
- CDC45 (cell division cycle 45)
- BAZ2A (bromodomain adjacent to zinc finger domain 2A)
- ARFGAP1 (ARF GTPase activating protein 1)
- GABBR1 (gamma-aminobutyric acid type B receptor subunit 1)
- PRPF18 (pre-mRNA processing factor 18)
- NALF2 (NALCN channel auxiliary factor 2)
- AMDHD2 (amidohydrolase domain containing 2)
- DICER1 (dicer 1, ribonuclease III)
- ANK1 (ankyrin 1)
- NRXN2 (neurexin 2)
- NR0B2 (nuclear receptor subfamily 0 group B member 2)
- CLCNKB (chloride voltage-gated channel Kb)
- HUNK (hormonally up-regulated Neu-associated kinase)
- NR0B1 (nuclear receptor subfamily 0 group B member 1)
- ITGB4 (integrin subunit beta 4)
- SYNRG (synergin gamma)
- ARHGAP19 (Rho GTPase activating protein 19)
- FZR1 (fizzy and cell division cycle 20 related 1)
- ALG12 (ALG12 alpha-1,6-mannosyltransferase)
- BRD3OS (BRD3 opposite strand)
- IGHM (immunoglobulin heavy constant mu)
- MRM2 (mitochondrial rRNA methyltransferase 2)
- MARS1 (methionyl-tRNA synthetase 1)
- LDLRAP1 (low density lipoprotein receptor adaptor protein 1)
- FGA (fibrinogen alpha chain)
- KAZN (kazrin, periplakin interacting protein)
- EHMT1 (euchromatic histone lysine methyltransferase 1)
- NPM1 (nucleophosmin 1)
- ZNF821 (zinc finger protein 821)
- CCL5 (C-C motif chemokine ligand 5)
- IMPDH1 (inosine monophosphate dehydrogenase 1)
- ULK2 (unc-51 like autophagy activating kinase 2)

Down-regulated or lower (50):
CENPM, PPID, TMEM267, GLP2R, GOSR2, CSF2RA, IQGAP1, B3GALT1, APEH, SEC61A2, ACAA1, CCDC81, HFE, AURKA, ATP6V1D, CD7, CAB39, ADGRL4, C11orf71, TSPAN3, HCG4, SMYD3, PSIP1, PPIB, HEMK1,
NOSIP, CDC42, TWF2, BAHD1, EXO5, PHKG2, ATP2C1, ARRB2, IGF2R, PLXNA1, ADGRB1, SNTB2, IGHM, PGRMC1, ADAM17, IKBKE, BBS4, RFPL2, LSR, ZNF586, GABRG2, MVB12B, CCR9, HTR3A, CUL9

Set: CPC013 A375 6H-BRD-K11795542-10.0
